Organism: Homo sapiens
Source: Harmonizome dataset LINCS L1000 CMAP Signatures of Differentially Expressed Genes for Small Molecules
Set type: small molecule perturbation
Association: gene-small molecule associations by differential expression of gene following small molecule perturbation
Measurement: gene expression by L1000 assay

Increased expression (90):
- 1060P11.3
- ACKR3 (atypical chemokine receptor 3)
- ADM (adrenomedullin)
- APLP1 (amyloid beta precursor like protein 1)
- APOBEC3B (apolipoprotein B mRNA editing enzyme catalytic subunit 3B)
- APOD (apolipoprotein D)
- ARNT2 (aryl hydrocarbon receptor nuclear translocator 2)
- BACE2 (beta-secretase 2)
- CADM1 (cell adhesion molecule 1)
- CAMK2N1 (calcium/calmodulin dependent protein kinase II inhibitor 1)
- CCL5 (C-C motif chemokine ligand 5)
- CFD (complement factor D)
- CHI3L1 (chitinase 3 like 1)
- CLC (Charcot-Leyden crystal galectin)
- COL6A2 (collagen type VI alpha 2 chain)
- CPA3 (carboxypeptidase A3)
- CPB1 (carboxypeptidase B1)
- CXCL10 (C-X-C motif chemokine ligand 10)
- DCUN1D4 (defective in cullin neddylation 1 domain containing 4)
- DEPTOR (DEP domain containing MTOR interacting protein)
- DIPK1A (divergent protein kinase domain 1A)
- DLC1 (DLC1 Rho GTPase activating protein)
- DNAJA3 (DnaJ heat shock protein family (Hsp40) member A3)
- DPT (dermatopontin)
- EEF1A2 (eukaryotic translation elongation factor 1 alpha 2)
- ETV5 (ETS variant transcription factor 5)
- EXT1 (exostosin glycosyltransferase 1)
- FAM171A1 (family with sequence similarity 171 member A1)
- FBLN1 (fibulin 1)
- FGF13 (fibroblast growth factor 13)
- FGFR3 (fibroblast growth factor receptor 3)
- FN1 (fibronectin 1)
- FOXF2 (forkhead box F2)
- GNAS (GNAS complex locus)
- GPNMB (glycoprotein nmb)
- GPR137B (G protein-coupled receptor 137B)
- GPRC5B (G protein-coupled receptor class C group 5 member B)
- GUCY1B1 (guanylate cyclase 1 soluble subunit beta 1)
- HDAC9 (histone deacetylase 9)
- HES1 (hes family bHLH transcription factor 1)
- LAMP5 (lysosome associated membrane protein 5)
- LGALS8 (galectin 8)
- LPAR1 (lysophosphatidic acid receptor 1)
- MAN1A1 (mannosidase alpha class 1A member 1)
- MDFIC (MyoD family inhibitor domain containing)
- MDK (midkine)
- MEIS2 (Meis homeobox 2)
- NLRP2 (NLR family pyrin domain containing 2)
- NRCAM (neuronal cell adhesion molecule)
- P2RY14 (purinergic receptor P2Y14)
- PBLD (phenazine biosynthesis like protein domain containing)
- PEX11A (peroxisomal biogenesis factor 11 alpha)
- PLAU (plasminogen activator, urokinase)
- PLIN2 (perilipin 2)
- PLOD2 (procollagen-lysine,2-oxoglutarate 5-dioxygenase 2)
- PNMA2 (PNMA family member 2)
- PRKCQ (protein kinase C theta)
- PSD3 (pleckstrin and Sec7 domain containing 3)
- PSMD2 (proteasome 26S subunit ubiquitin receptor, non-ATPase 2)
- PXMP2 (peroxisomal membrane protein 2)
- RGS2 (regulator of G protein signaling 2)
- RRAS2 (RAS related 2)
- SCD (stearoyl-CoA desaturase)
- SERPINI1 (serpin family I member 1)
- SESN1 (sestrin 1)
- SEZ6L2 (seizure related 6 homolog like 2)
- SGK1 (serum/glucocorticoid regulated kinase 1)
- SH3GL3 (SH3 domain containing GRB2 like 3, endophilin A3)
- SLC4A4 (solute carrier family 4 member 4)
- SLC7A11 (solute carrier family 7 member 11)
- SPON1 (spondin 1)
- SST (somatostatin)
- STAT1 (signal transducer and activator of transcription 1)
- STAT4 (signal transducer and activator of transcription 4)
- STC2 (stanniocalcin 2)
- TBL1X (transducin beta like 1 X-linked)
- TFEC (transcription factor EC)
- TGFBI (transforming growth factor beta induced)
- TGFBR3 (transforming growth factor beta receptor 3)
- THBS2 (thrombospondin 2)
- TMSB15A (thymosin beta 15A)
- TNNT1 (troponin T1, slow skeletal type)
- TPSAB1 (tryptase alpha/beta 1)
- TPSB2 (tryptase beta 2)
- TRIB3 (tribbles pseudokinase 3)
- UCHL1 (ubiquitin C-terminal hydrolase L1)
- UGT2B15 (UDP glucuronosyltransferase family 2 member B15)
- VEGFA (vascular endothelial growth factor A)
- ZNF586 (zinc finger protein 586)
- ZSCAN18 (zinc finger and SCAN domain containing 18)

Decreased expression (57):
- FBXO11 (F-box protein 11)
- FABP5 (fatty acid binding protein 5)
- LAPTM5 (lysosomal protein transmembrane 5)
- ASAH1 (N-acylsphingosine amidohydrolase 1)
- ZBTB18 (zinc finger and BTB domain containing 18)
- CHRDL1 (chordin like 1)
- SORD (sorbitol dehydrogenase)
- IGL (immunoglobulin lambda locus)
- ELF5 (E74 like ETS transcription factor 5)
- SPRR2B (small proline rich protein 2B)
- IGFBP7 (insulin like growth factor binding protein 7)
- FKBP14 (FKBP prolyl isomerase 14)
- CDA (cytidine deaminase)
- PELI1 (pellino E3 ubiquitin protein ligase 1)
- SLC43A3 (solute carrier family 43 member 3)
- RUNX1 (RUNX family transcription factor 1)
- PTPRC (protein tyrosine phosphatase receptor type C)
- VNN1 (vanin 1)
- CTNND1 (catenin delta 1)
- TCF7L2 (transcription factor 7 like 2)
- IL1RN (interleukin 1 receptor antagonist)
- BDH1 (3-hydroxybutyrate dehydrogenase 1)
- EDNRA (endothelin receptor type A)
- HSPA1A (heat shock protein family A (Hsp70) member 1A)
- MAFB (MAF bZIP transcription factor B)
- PODXL (podocalyxin like)
- APOBEC3A (apolipoprotein B mRNA editing enzyme catalytic subunit 3A)
- IGFBP4 (insulin like growth factor binding protein 4)
- RIOX2 (ribosomal oxygenase 2)
- ATP1A1 (ATPase Na+/K+ transporting subunit alpha 1)
- TACSTD2 (tumor associated calcium signal transducer 2)
- PLAC8 (placenta associated 8)
- PI3 (peptidase inhibitor 3)
- KRT14 (keratin 14)
- RPIA (ribose 5-phosphate isomerase A)
- TSPAN4 (tetraspanin 4)
- NAV2 (neuron navigator 2)
- SMCO4 (single-pass membrane protein with coiled-coil domains 4)
- PALLD (palladin, cytoskeletal associated protein)
- PKP1 (plakophilin 1)
- SSBP2 (single stranded DNA binding protein 2)
- TBC1D4 (TBC1 domain family member 4)
- SERBP1 (SERPINE1 mRNA binding protein 1)
- TLR4 (toll like receptor 4)
- IL1R2 (interleukin 1 receptor type 2)
- CDH1 (cadherin 1)
- FPR1 (formyl peptide receptor 1)
- IGHM (immunoglobulin heavy constant mu)
- GSTP1 (glutathione S-transferase pi 1)
- KCTD12 (potassium channel tetramerization domain containing 12)
- SERPINB3 (serpin family B member 3)
- CEACAM5 (CEA cell adhesion molecule 5)
- TFF3 (trefoil factor 3)
- EREG (epiregulin)
- MNDA (myeloid cell nuclear differentiation antigen)
- RAD51C (RAD51 paralog C)
- C1orf116 (chromosome 1 open reading frame 116)

Set: BRD-K68185022_Ursolic Acid_WSUDLCL2_6.0_h_70.07_um
